Organism: Homo sapiens
Source: Enrichr library LINCS L1000 Chem Pert
Set type: genes differentially expressed after treatment with a drug or compound
Resource: https://clue.io/

Up-regulated or higher (66):
ABCF2, ABR, AGPAT1, AKR1C1, ALCAM, ALOX5AP, ANK1, AP3B1, ARHGAP25, ASMT, ATF5, ATP6V0A1, B4GALT1, BCAP29, BCLAF1, BHLHE40, BLCAP, BTF3P11, CA4, CAPN10, CASP10, CASP6, CCDC25, CD4, CDC14B,
CLDN18, CMPK1, COPS7B, CPNE3, CTNNAL1, DRD1, EIF1AX, EPS8, ETV2, FZD9, GCG, GNAI2, GUF1, H1-10, HDAC6, HS2ST1, IFI16, ITGB3, JAG2, JPT2, KCNJ16, MAPKAPK2, MTCL1, NPBWR2, NR2F6,
NRSN2, PKP3, PMP22, PMPCA, PNLIPRP2, PPY2P, PRKAR1B, RAE1, RARB, RECK, RELB, RSU1, SKP1, ST3GAL6, UFM1, WIPI1

Down-regulated or lower (35):
- AASS (aminoadipate-semialdehyde synthase)
- ABHD2 (abhydrolase domain containing 2, acylglycerol lipase)
- AKT1 (AKT serine/threonine kinase 1)
- AP1M2 (adaptor related protein complex 1 subunit mu 2)
- ASB4 (ankyrin repeat and SOCS box containing 4)
- ATP6V1E1 (ATPase H+ transporting V1 subunit E1)
- BBS4 (Bardet-Biedl syndrome 4)
- CAPZA2 (capping actin protein of muscle Z-line subunit alpha 2)
- CDC40 (cell division cycle 40)
- CDHR1 (cadherin related family member 1)
- CDK7 (cyclin dependent kinase 7)
- CDKN2D (cyclin dependent kinase inhibitor 2D)
- COLGALT2 (collagen beta(1-O)galactosyltransferase 2)
- CORIN (corin, serine peptidase)
- CR2 (complement C3d receptor 2)
- CTDP1 (CTD phosphatase 1)
- DIPK2B (divergent protein kinase domain 2B)
- DNAI2 (dynein axonemal intermediate chain 2)
- DTNB (dystrobrevin beta)
- HEBP1 (heme binding protein 1)
- HLF (HLF transcription factor, PAR bZIP family member)
- HLTF (helicase like transcription factor)
- IDS (iduronate 2-sulfatase)
- IL16 (interleukin 16)
- IL21R (interleukin 21 receptor)
- KCNJ12 (potassium inwardly rectifying channel subfamily J member 12)
- OGT (O-linked N-acetylglucosamine (GlcNAc) transferase)
- PIP4K2C (phosphatidylinositol-5-phosphate 4-kinase type 2 gamma)
- PLSCR2 (phospholipid scramblase 2)
- PTPRC (protein tyrosine phosphatase receptor type C)
- RASA1 (RAS p21 protein activator 1)
- RBMX (RNA binding motif protein X-linked)
- SCRN1 (secernin 1)
- TIMM9 (translocase of inner mitochondrial membrane 9)
- YRDC (yrdC N6-threonylcarbamoyltransferase domain containing)

Gene list: CPC005 PC3 24H-ly-294002-10.0
